# LJP006 HA1E 24H-BMS-345541-10

Organism: Homo sapiens
Source: Enrichr library LINCS L1000 Chem Pert
Set type: genes differentially expressed after treatment with a drug or compound
Resource: https://clue.io/

Up-regulated or higher (192):
A2M ABCA1 ADA2 ADAMDEC1 ADD3 ADH1B ADIRF AGL ALDH5A1 ANGPTL2 ANO1 APOC1 APOE ARHGAP32 ASPN ATF3 AZGP1 BCL11A BHLHE41 BLNK BTG2 C3 CA2 CADM1 CASP10
CCL4 CCL8 CCND2 CD200 CD40 CD44 CD74 CD9 CFD CHI3L1 CHODL CHST1 CILP CLEC10A COL10A1 COL11A1 COL1A2 COL3A1 COL5A2 COL6A1 COL6A2 COL6A3 COXFA4L2 CPB1 CPE
CPM CRABP1 CSTA CTSK CTSS CTSZ CXADR CXCL10 CXCL9 CXCR4 CYP26A1 CYP27B1 CYP2J2 CYP4B1 DHRS3 DKK3 DPT EGFL6 EGR1 EGR2 EPHX1 ERBB4 EXPH5 F13A1 FAM149A
FEZ1 FGFR2 FGFR3 FGL2 FLT1 FMO2 FOS FOSB FRY FRZB GADD45B GAGE3 GLT8D2 GPM6A GPNMB GUSBP3 H1-2 H2BC21 HCLS1 HES1 HLA-DQA1 HSD11B1 IDS IFITM3 IGL
IGSF6 IRAG2 IRF6 ISYNA1 ITFG1 ITGA4 ITM2A JAG1 KCNJ2 KCNK1 LAMP3 LAPTM5 LPAR6 LPXN LRRC17 LTBP1 LYZ MAN1A1 MAOA MDFIC MEF2C MEIS2 MMP9 MOXD1 MXRA5
MYO6 NCF2 NELL2 NQO1 NR4A2 OGFOD3 P2RX5 PARM1 PCLO PCOLCE2 PDE4A PDGFRA PEG3 PLTP PLVAP PPT1 PRKAR2B PRSS16 PTGER4 PTGS1 PTPRC RAC2 RARRES2 RCAN2 RGCC
RGS1 RGS16 RGS5 S100A8 SCG5 SCGB1D2 SCGB2A1 SCNN1A SDC2 SELENBP1 SERPINA5 SERPINF1 SERPING1 SFRP4 SLC6A8 SNX10 SOX2 SPARCL1 SPDEF SPON1 SSPN SST SULF1 SUSD4 TCF21
TF TGFB1 THBS2 TIMP3 TM6SF1 TMC6 TMEM158 TMEM231 TMT1A TOX TPD52 TREM2 TRIM2 TYROBP VTCN1 VWA5A ZNF423

Down-regulated or lower (82):
TIMM9, PIP4K2B, PSMG1, MSMO1, BASP1, AKR1B10, EMP3, BLCAP, FOSL1, RCHY1, CSRP1, PLK1, UBR7, USP22, ATMIN, IGFBP4, GRSF1, TRAM2, OXTR, GRB10, DNAJB1, MKNK2, CRK, CDC25B, UAP1,
UBE2C, KIF2C, NUP62, TUBB4B, LASP1, AURKA, CYP1B1, CSE1L, TBC1D4, ABL1, SLC7A1, CKS2, SCAND1, SLC25A37, ATP1B1, CCNA2, ARPC5L, SYNCRIP, TPX2, UBE2S, TXLNA, LDLR, DNAJC9, CDC20, MELK,
PDS5A, ADGRG2, CENPA, MYO10, SPTLC2, HSPA8, DKK1, KRT10, SUB1, TUBB6, PFKP, IDI1, TRAPPC3, MYBPC1, HOXA10, TUBB3, HOXC6, RPL36AL, MET, CDH2, FKBP11, ANXA6, BIN1, HOXA5, VAPB,
SERBP1, TUBB2A, RABGAP1, TOP2A, HMGCS1, MARCKS, USP1
